Perturbed factor: ZNF830 (DataSet_03_315)
Species: Homo sapiens
Database: KnockTF
Method: differential expression after knockdown or knockout of a transcription factor or cofactor; direction is not given

Most changed genes, in the source's order (500):
FOS, H2BC21, FOSB, JUNB, H2BC26, SNORA71B, ZNF830, EGR1, SNORA80E, H2AC6, DUSP1, SNORA38, TXNIP, GPR180, SNORD17, HERPUD1, SNORA55, SLC7A11, H2AC25, TRIB1, SNORA65, INSIG1, SNORA31, SNORA14B, SNORA28,
SNORA20, SNORA14A, RHOB, HMGCS1, JUN, MIR421, PNP, SNORA75, GPR50, MIR221, SNORD20, SNORA71D, GADD45B, SNORD12C, IDI1, SNORD75, MIR3143, ATF3, ZNF486, DNAJB1, SAT1, SNORD78, SCARNA15, MIR3153, ZNF253,
SNORA53, CXCR4, SNORD51, SCARNA4, TNFRSF10D, DDIT4, SQLE, CCL20, ZFP36, SNORD83A, SNORA10, IER5, ARRDC3, SNORA36C, CCN3, ZNF850, TAS2R10, BTG1, ARC, RGS2, TENM1, IER2, UFC1, KLHL41, NEFM,
SCARNA9L, RNU11, SNORA38B, HSPA5, MIR3662, RGS16, KRCC1, GLUL, SNORD11B, OSTN, RFX6, NEU1, ZNF470, SNORA37, MYC, STARD4, LRP2, SNAR-E, PTGS2, ZNF223, FDFT1, SLC35F5, H2BC11, MIR30E, ZNF836,
NCOA5, SNORD35B, SOX3, ZNF287, ZBTB6, TNFRSF9, SNORD72, ZNF93, ZNF100, ZNF737, LCP1, ZNF30, CCNL1, FAM13B, GNA11, HSPB8, MIR3942, SNORA16B, AMBN, ZNF382, PCF11, SNORD18B, RAB5B, ZNF134, SNORD4B,
ZNF614, JUND, CTSO, LDLR, H2BC18, DCDC2, C3orf70, DMRTA1, ZNF823, SCARNA8, ZC3HAV1, OTUD1, MIR1205, PIP4K2A, ZNF699, KLF6, IER3, SNORA52, H2AC13, SOX4, FMO4, ZCCHC17, ZNF625, SPOPL, ZNF708,
STC2, TBL1X, ZNF566, ZNF607, PLK2, TAS2R4, PIH1D2, ZNF461, FBN1, SYT17, ZNF43, MIR573, PEX12, ZNF85, ASNS, ZNF658B, ZNF45, IRS4, ANKRD13C, ZNF549, ZNF506, ZNF468, DUSP6, ZNF225, FDXACB1,
TMEM100, SLC2A3, ABCB1, ZNF35, RNU12, HAS2, BHLHE40, ZNF557, SEMA3E, SNORA79, MOCS3, MIR1278, MGC12916, HMSD, PPP1R15A, ZNF649, MEIS3P1, GTF2H5, PCDHB2, ZNF675, ZNF284, B4GALT5, ZNF616, SNORD53, TMEM171,
ID1, ADAM1A, FRS2, BRD2, SPRED1, ENPP2, SCN9A, MPZL2, ZNF14, ZNF585B, ZNF25, RFESD, SLC33A1, CYP1B1, UHMK1, NR4A2, ZNF91, SNORA5C, DENND6A, ZNF230, SNORD19, FASTKD3, SH3BGR, LOC100132707, ZNF28,
ADAMTS1, N4BP1, ZNF181, ZNF583, LIFR, DNAJC28, SNORD70, SEMA3A, C14orf39, ZNF555, URB2, CTDSPL2, CXCL8, ZNF654, ZNF613, ZNF563, SLCO4C1, SNORD91B, PPM1D, ZNF283, SNORA74A, ID2, ADAMTS5, NDRG1, SCARNA3,
SNORD59B, GPAM, RAB40AL, ZNF582, ZNF440, KLF9, ADM, ID3, DBX2, SNAR-C3, AKAP10, LEMD3, ZNF569, SNAR-C4, MIR3115, ZFP14, NFKBIZ, SLC38A4, SNORD37, ZFP30, GEN1, ZNF266, ID2B, ZNF420, ZNF615,
CLDN1, WIPI1, ZNF416, EPHA3, H2BC3, SNORD58C, SNORD18A, B4GALT6, ZNF302, NIBAN1, BHLHE22, ZNF682, ZNF546, ZNF107, HSPA1A, SNORD12B, FHIP2A, APPL2, ZNF829, RPA4, LOC202781, CDX2, ZNF624, TMEM231, ZNF140,
TAS2R5, TOM1L1, ZNF268, ZNF567, MIR454, SLF2, ASS1, PARD6B, HHIP, ZNF493, UTP20, H2AC16, ZNF17, MIR222, ZNF443, WNK3, SNORD126, CUL5, ZNF525, BRCA2, ULBP1, H2BC17, IFI44L, ZBTB9, ZNF585A,
MOCS2, ZNF813, ZNF350, ZNF611, OIP5, DHCR7, FBXO32, EIF5A2, EPM2AIP1, ZNF432, MIR3684, TRPM7, MED17, LPCAT1, HIPK3, SNORD119, ZNF430, GALNT16, SLC2A12, BTG2, HSPA1L, INSM1, ZNF568, BEX5, CRABP2,
UBLCP1, EIF1, ZNF528, ZNF680, ANGEL2, IFRD1, YPEL2, ATP6V1C2, MIR196A1, ZNF660, EFCAB14, ZNF136, E2F8, ZNF480, GADD45A, USP38, LUM, CTH, ZCCHC2, OSGIN2, SLC46A1, UTP15, TGFB1, SNORD16, ZNF529,
H2AX, MAOA, KRT19, PER3, ZNF681, ZNF224, ZNF527, CLOCK, SNORA30, DICER1, RC3H1, ZNF883, MTFR2, SLC16A9, DDX60, POLR2E, TXLNB, C5orf34, FERRY3, ZC3H12C, GOSR1, POP4, PBLD, SFT2D2, ZFP69,
VCPIP1, LOC100379224, PCDHGA10, SMS, TLR3, TAC1, ZNF709, ANKRD31, RAB23, LCMT2, TAS2R13, FBXO33, PCDHGB2, MIR570, ZNF404, IPMK, GTF2IRD2P1, MIR3146, ANXA1, CBS, GUF1, MTERF3, NALF1, PYGO1, H2BC9,
SNORD66, PCDH19, NRARP, MCAM, ZNF175, MTMR10, ANKRD12, TP53BP2, INA, SLC6A9, KLF10, CDHR1, CABLES2, SNORA71C, SULF1, PMAIP1, TUBA1A, TRIM44, HSPA2, ZNF677, H1-6, EDA2R, PLXDC2, VPS4B, DLEU2L,
SNORD99, ATMIN, SNORD12, POM121, CR2, TDG, EVI5, OSMR, TMT1A, ZNF485, HES5, SPPL2A, F2RL2, TFB2M, ZNF880, RAB11FIP2, TAS2R3, UBN1, HOXA3, ATP6V0A2, ZNF551, PCK1, TAS2R20, SLC30A6, SCD,
TRAM2, CASD1, PAG1, SNORD58A, SCARA3, ZNF595, JAK2, MTMR12, POM121C, CTR9, DDX20, PALB2, ZBTB41, SNORD92, RP1-177G6.2, FHL1, CDC7, PPP1R10, ZNF570, TMEM168, PHAX, SLC9A9, SNORA68, MIR181B1, ZNF83
